# NDUFA2

Organism: Homo sapiens
Source: Enrichr library LINCS L1000 CRISPR KO Consensus Sigs
Set type: genes differentially expressed after knockdown, knockout, mutation or overexpression of the named gene
Resource: https://maayanlab.cloud/sigcom-lincs/#/Download

Up-regulated or higher (242):
ACKR3, ACSL1, ACSM3, ADGRL4, ADIRF, AGTR1, AHNAK2, ALB, ALDH1A1, ALDOB, ALOX5AP, ANPEP, AOC1, APOA2, APOL1, ARG1, ARG2, ARHGEF10, ARNT2, ATP11B, AZU1, BCR, BEX1, BGN, BHLHE41,
BIRC3, BLNK, BMP2, BPGM, BPI, BTG1, CA12, CA2, CALML3, CAV2, CBX6, CCL4, CD38, CD40, CD93, CDH1, CDH16, CELSR2, CFD, CFH, CHI3L1, CHST15, CHST2, CLC, CLCA2,
CLDN1, CLDN10, CLEC11A, CLU, COL14A1, COL18A1, COL4A3, COXFA4L2, CPA3, CRISP3, CRYAB, CRYBG1, CSGALNACT1, CSTA, CX3CL1, CXCL1, CXCL9, CYBB, CYP4B1, DAXX, DEFA4, DEFB1, EEF1A2, ELANE, ENPP2,
EPHA3, EPS8L2, ERG, FAM107A, FAM149A, FGFR3, FGG, FGL2, FIS1, FKBP4, FLT1, FMO1, FTH1, FXYD2, FZD5, G0S2, GABRP, GAREM1, GIMAP4, GJA1, GLUD1, GPNMB, GPX3, GRAMD1C, GRB14,
GRB7, GUCY1A1, HBZ, HEPH, HGD, HPN, HSPB8, HTATIP2, HYAL1, ID1, ID4, IDH2, IDO1, IL1RN, IMPA2, IRF6, IVNS1ABP, KCNJ15, KCNJ16, KIF13B, KRT13, KRT14, KRT15, KRT16, LAMA5,
LCN2, LDB2, LGALS2, LIN28A, LMO2, LY6D, LY75, MAFB, MAOB, MET, MNDA, MPZL2, MS4A3, MT1M, MYB, MYOF, NCAM1, NDN, NDRG1, NEBL, NEFM, NFE2L1, NID1, NKG7, NPTX2,
NRP1, NTRK2, NUDT4, ORC1, ORM1, P2RY14, P3H2, PCSK1N, PDLIM4, PDZD8, PDZK1, PDZK1IP1, PI3, PLA1A, PLBD1, PLCG2, PLEK, PLK1, PLPP3, PLTP, PPP1R3C, PRKAR2B, PRTN3, PTGER4, RAI2,
RAPGEF2, RAPGEF5, RASGRP1, RBBP8, RBM47, RFC5, RGCC, RGS5, RHCG, RHOF, RNASE2, RNASE6, RNF128, RPS6KA2, RTN1, S100A12, S100A8, S100A9, S100P, SCPEP1, SERPINA1, SERPINB3, SERPINB5, SERPINB9, SERPINI1,
SGK1, SIK1, SLC3A1, SLC6A8, SLC7A1, SMC1A, SORBS2, SPAG5, SPINT1, SPRR3, SRGN, ST6GAL1, STC2, SULT1C2, TACSTD2, TAL1, TBC1D9, TBL1X, TCN1, TFF1, TGM2, THBD, TMEM176B, TMSB15A, TNS1,
TPD52L1, TPPP3, TRIM29, TSPAN1, TST, TTC39A, TUBA4A, VNN1, VWF, WASF2, WDR13, XK, XPO7, YBX3, ZFP36L2, ZNF185, ZNF423

Down-regulated or lower (247):
ABHD6, ACSS3, ACTB, ADAM10, ADAM12, ADGRE1, ADORA2B, AGR2, ALDH1A3, ALOX15B, AMIGO2, ANKRD10, AP1S2, APOC1, ARL6IP5, ARMCX3, ARPC5, ASCL1, ASS1, ATP10B, ATP5F1C, ATP6V1G1, ATP8B4, BCHE, BPHL,
BPIFA1, BUD23, C1QTNF3, CADM1, CAPZB, CARHSP1, CARMIL1, CASP8, CD4, CD48, CD59, CD99, CDCA4, CDH11, CEMIP, CEP170, CGA, CGRRF1, CHMP5, CHN2, CHRNA1, CITED1, CKS2, CLDN3, CLEC2B,
CNPY3, CNR1, COL10A1, COL11A1, COMMD10, COMP, CPA4, CSNK1A1, CTH, CTSK, CYP1A1, CYP1A2, CYTL1, DCBLD2, DEFA5, DHRS2, DIPK1A, DKK1, DMBT1, DNAJC12, DPP8, DSP, DUSP10, EIF5, ENC1,
ENO3, ENPP1, EPYC, FABP7, FAP, FGF14, FLRT2, FOXF1, FUT8, GDE1, GGH, GNAS, GOLPH3, GPATCH8, HACD1, HDC, HPGD, HS2ST1, HS3ST2, HSPA14, IARS2, ID2, IFI44L, IFI6, IFIT1,
IFITM1, IFITM2, IFITM3, IKBKE, IL13RA2, IL1RAP, INPP4B, IRS2, IRX5, ISG15, ITPRID2, JAKMIP2, JPT1, KDM5A, KMO, KRT18, KRT7, LAPTM4B, LGALS3BP, LIF, LMCD1, LOX, LOXL1, LPIN1, LPXN,
MAGEA12, MAGEA3, MAGEA6, MARCO, MMP19, MOXD1, MRPL35, MSRB2, NDUFB3, NEDD4, NEUROD1, NOTCH2NLA, NOX1, NPIPB3, NPM1, NQO1, NR0B1, NR1D2, NRN1, NSA2, NSL1, NTM, NYNRIN, OAS1, OAS2,
OAS3, ODAM, OPRPN, OXTR, PANX1, PARP2, PCLAF, PCNA, PDE3B, PDE4D, PDE4DIP, PDGFC, PDLIM3, PGC, PHYH, PIK3R1, PIP, PIP5K1A, PLA2G2A, PLCB4, PLEKHB1, POPDC3, PPP1CA, PSMA4, PTGIS,
PTGS2, PYCR1, RAB14, RAD23B, RB1, RELB, RGS1, RGS20, RHOA, RHOBTB3, RPS27L, RPS6KA3, S100B, SAR1B, SCGB1A1, SELENOT, SEMA3C, SERHL2, SERPINE2, SERPINF1, SFRP4, SFTPB, SH3GLB1, SLC12A2, SLC12A8,
SLC1A3, SLC20A1, SLC6A4, SMAD5, SMR3B, SMYD2, SPIN1, SPP1, SPTSSA, SRGAP2, SRP9, SRSF1, SRSF10, SSX1, ST6GALNAC5, STK10, SYNC, TBCC, TENT5A, TFPI, TFPI2, TGFBR3, THBS1, THBS2, TIMM17A,
TIMM22, TIMP1, TMEM158, TNFSF4, TPM4, TRIM14, TRIM32, TTLL7, TXNDC9, UBB, UBE2NL, UGP2, UGT2B17, VGLL4, WDR1, WT1, XAF1, ZMAT3, ZNF281, ZNF589, ZNF721, ZNF91
